Organism: Homo sapiens
Source: Enrichr library LINCS L1000 Chem Pert
Set type: genes differentially expressed after treatment with a drug or compound
Resource: https://clue.io/

Up-regulated or higher (20):
- CCDC86 (coiled-coil domain containing 86)
- CCND1 (cyclin D1)
- CLU (clusterin)
- EGR1 (early growth response 1)
- GAS2L1 (growth arrest specific 2 like 1)
- H2AC6 (H2A clustered histone 6)
- H2BC12 (H2B clustered histone 12)
- H2BC12L (H2B clustered histone 12 like)
- HOXB6 (homeobox B6)
- IRF8 (interferon regulatory factor 8)
- MNDA (myeloid cell nuclear differentiation antigen)
- MTA1 (metastasis associated 1)
- RGS1 (regulator of G protein signaling 1)
- SOX9 (SRY-box transcription factor 9)
- SPRY2 (sprouty RTK signaling antagonist 2)
- STX1A (syntaxin 1A)
- TCF7L2 (transcription factor 7 like 2)
- TEX10 (testis expressed 10)
- TFPI (tissue factor pathway inhibitor)
- USP6NL (USP6 N-terminal like)

Down-regulated or lower (63):
- ACKR3 (atypical chemokine receptor 3)
- ADH5 (alcohol dehydrogenase 5 (class III), chi polypeptide)
- ALDH1A3 (aldehyde dehydrogenase 1 family member A3)
- APOD (apolipoprotein D)
- BASP1 (brain abundant membrane attached signal protein 1)
- BNIP3 (BCL2 interacting protein 3)
- BNIP3L (BCL2 interacting protein 3 like)
- C6orf62 (chromosome 6 open reading frame 62)
- CD24 (CD24 molecule)
- CDH11 (cadherin 11)
- CDK1 (cyclin dependent kinase 1)
- CIT (citron rho-interacting serine/threonine kinase)
- CYP1B1 (cytochrome P450 family 1 subfamily B member 1)
- DHCR7 (7-dehydrocholesterol reductase)
- DPYSL3 (dihydropyrimidinase like 3)
- FABP1 (fatty acid binding protein 1)
- FADS1 (fatty acid desaturase 1)
- FXYD3 (FXYD domain containing ion transport regulator 3)
- GALC (galactosylceramidase)
- HOXA10 (homeobox A10)
- IFITM1 (interferon induced transmembrane protein 1)
- IFITM2 (interferon induced transmembrane protein 2)
- IGF1R (insulin like growth factor 1 receptor)
- IGFBP2 (insulin like growth factor binding protein 2)
- IGFBP3 (insulin like growth factor binding protein 3)
- IGFBP5 (insulin like growth factor binding protein 5)
- KRT13 (keratin 13)
- KRT20 (keratin 20)
- MAF (MAF bZIP transcription factor)
- MAGED1 (MAGE family member D1)
- MAOA (monoamine oxidase A)
- MARCKS (myristoylated alanine rich protein kinase C substrate)
- MATN2 (matrilin 2)
- MEIS1 (Meis homeobox 1)
- MGP (matrix Gla protein)
- MSMO1 (methylsterol monooxygenase 1)
- NCAM1 (neural cell adhesion molecule 1)
- NDN (necdin, MAGE family member)
- NPC2 (NPC intracellular cholesterol transporter 2)
- NPEPL1 (aminopeptidase like 1)
- OLFM4 (olfactomedin 4)
- P4HA2 (prolyl 4-hydroxylase subunit alpha 2)
- PCP4 (Purkinje cell protein 4)
- PDLIM4 (PDZ and LIM domain 4)
- PLAGL1 (PLAG1 like zinc finger 1)
- PLAT (plasminogen activator, tissue type)
- POLG2 (DNA polymerase gamma 2, accessory subunit)
- PSIP1 (PC4 and SRSF1 interacting protein 1)
- PTGIS (prostaglandin I2 synthase)
- RBP1 (retinol binding protein 1)
- RECQL (RecQ like helicase)
- RGS5 (regulator of G protein signaling 5)
- RPS4Y1 (ribosomal protein S4 Y-linked 1)
- SCD (stearoyl-CoA desaturase)
- SFRP1 (secreted frizzled related protein 1)
- SPARC (secreted protein acidic and cysteine rich)
- SPRR1A (small proline rich protein 1A)
- TLE4 (TLE family member 4, transcriptional corepressor)
- TOP2A (DNA topoisomerase II alpha)
- TUG1 (taurine up-regulated 1)
- UBE2A (ubiquitin conjugating enzyme E2 A)
- UBE2C (ubiquitin conjugating enzyme E2 C)
- VLDLR (very low density lipoprotein receptor)

Set: LJP009 HA1E 24H-sunitinib-10
